# AA-75-JH89_1uM

Organism: Homo sapiens
Source: Harmonizome dataset NIBR DRUG-seq U2OS MoA Box Gene Expression Profiles
Set type: drug perturbation
Association: gene-drug perturbation associations by differential expression of gene following drug perturbation
Measurement: gene expression by RNA-seq

Dose=1uM, BAY-598 R-isomer (Novartis, 125407509)

Increased expression (5):
ALDH7A1, ATP6V0B, TIMM8B, TNNT1, HSPA6

Link: https://pubchem.ncbi.nlm.nih.gov/compound/125407509
